Set: CB-84-FA85_0.1uM
Species: Homo sapiens
Database: Harmonizome dataset NIBR DRUG-seq U2OS MoA Box Gene Expression Profiles
Description: Dose=0.1uM (Novartis)
Set type: drug perturbation
Association: gene-drug perturbation associations by differential expression of gene following drug perturbation
Measurement: gene expression by RNA-seq

Increased expression (30):
TMEM258, UQCRQ, FAU, TIMM10, PFDN5, NDUFB11, RPS8, NDUFB6, LGALS1, GSTO1, POLR2L, ATP5MF, CHCHD2, ROMO1, COX7A2, ATP5PO, RPS17, RPL35, TXNDC17, NDUFA11, ATP5MC1, SLC16A9, RPL7A, RBX1, RNF181,
RPLP2, PSMB3, S100A2, MRPL41, RPL34

Decreased expression (3):
COL1A1, FLII, PCBP1
